Organism: Homo sapiens
Source: Harmonizome dataset LINCS L1000 CMAP Chemical Perturbation Consensus Signatures
Set type: small molecule perturbation
Association: gene-small molecule associations by differential expression of gene following small molecule perturbation
Measurement: gene expression by L1000 assay

Increased expression (297):
ABHD6 USP7 CXCR4 SIRT3 BACE2 SMAD3 DFFB CHN1 ZNF586 P2RY10 CEP104 TRAM2 SLC37A4 ZNF3 CASP7 NKX6-1 CNOT4 HILPDA CD101 ANGPT2 FLT3LG NUP205 DNAJC16 RASSF2 TGS1
ABHD2 CDKL5 ZNF134 TMEM212 MIR600HG DNAH9 COL18A1 CAMK2N1 BMERB1 ATP5ME DNMT3A FAF2 ZNF623 SERPINF2 ELAC2 GPR37L1 KCNN3 ALDH5A1 TATDN2 BRINP2 NCAN DSP STMN3 LOC155060 BRD3OS
KDM5A PNPO RETN NELL2 VSX1 DOLK RCL1 IGHMBP2 WDCP CSPG5 ACOX2 ZHX2 ZBBX MMP12 RABGAP1 GRK5 ECHDC3 OR7E14P MARK2 ZNF551 PEG3 RESF1 EPS8L1 MMP9 SRR
RRS1 C5AR1 C8orf33 AQP3 KDM4C NRN1 LRRC1 PLA2G5 LRRC23 LAX1 GSTA3 SNN NEUROD6 MAOB NPTXR CAMK1G CACFD1 CRX KLHDC8A PACRG C1orf115 TREM1 MAN1C1 SLITRK3 MLXIPL
PTDSS1 CXADR BRD2 DRG2 CFAP45 PIK3CA CPSF6 TYMS CHST7 ANG DNALI1 PDGFB TKFC TYW1 ZNF271P IFNAR2 SOX11 RPAP2 ZXDC CSPP1 ZNF276 GPM6A DNAI2 ZNF764 PMCH
HPN RAB31 PLAAT2 F3 NPIPA1 SOAT2 PIERCE1 RIPK4 H1-2 MMP8 KAT6A ZCCHC2 UNC119B TEKT2 PLEKHA8P1 VASH1 CENPBD2P CDIP1 CCR6 CERS4 JAKMIP2 SLC11A1 N4BP3 ASGR1 MIPEP
GPATCH1 SH3YL1 AHDC1 BACE1 SARDH ZNF304 CALML4 SLC27A3 ZNF195 APOM TNFAIP6 FGR EPHX2 SLCO3A1 CCT8 MT2A LTB ST6GAL1 LDAH GTF3C4 PTPN9 SPACA9 KCTD3 GOT2 INTS14
CCNH RNF5 FOXJ1 SETD6 UBXN2B CUL1 RRN3 VKORC1 FXYD1 TAPBP ZNF532 TCF3 CADM4 TPD52 TMEM80 AGBL2 OLFM1 RAMP2 ARR3 GFOD3P REPIN1 C1R IQCK KBTBD4 FBXL14
MMP3 ZNF189 CEP83 DRC9 CASP3 ADGRG3 SETD1A TVP23B TERF1 RANBP6 ZNF197 OCEL1 VSTM4 DNAJA1 ZNF83 PLXDC1 ESM1 SLC35D1 PRPF40A RPL12 NPHP4 MAP2K1 LDHA ACTR3B SOCS2
SAYSD1 NCOR1 ASAP2 ZNF556 PROZ ATAD2B CHD7 ELK1 GGT5 SLC2A5 GANAB PKP1 NR4A2 CHI3L2 LPAR3 FH GAL3ST1 PHKA2 SLCO1C1 USP18 CSNK2A1 YME1L1 CXCL2 CEP68 CXCR3
CACNA1H SPP2 PTP4A3 CLU THRA NEIL1 HYAL4 BZW1 ADGRE2 TMEM132A MKRN3 DHX40 HEY1 ABLIM1 P4HA1 TBC1D8 SMUG1 CAST NOTCH3 IFT46 CDR2 SNRPE MCCC2 PARP16 COTL1
WBP4 BIRC3 CCL22 COXFA4L2 TCTN1 PKD1P1 CDK18 PI3 GLUL TMEM147-AS1 PDE2A KHK FTCD MXI1 TMEM258 ITIH3 BPI CRTC3 ZNF350 CEP162 BCL2L11 TSNAXIP1

Decreased expression (229):
STUB1, HSD17B11, NPRL2, DERA, ANKRD1, ATP6V1D, ZNF185, RAB32, CDC20, UTRN, PPP4R4, VTI1B, HK1, CREB1, PDIA2, ADAMTS3, CMKLR1, PLAT, RNH1, KLHL21, DLG1, ABCD4, ETV5, HSPB8, CST3,
NEFM, FUT8, GGT1, KIF16B, TMA7, SOSTDC1, KIF17, KCNK1, TLR4, FAM50A, MFAP5, SLCO2A1, MACF1, DRD5, ABCA3, PSMB3, ABCC5, MAP7D1, KCNJ6, CTSV, NMNAT2, OPTN, FZD5, CDHR1, ME3,
CTSC, HADHA, GPRIN2, PDZRN3, EPS15, PLS3, SPTB, MAGED1, MITF, IL13RA2, CHIA, COMMD9, GGNBP2, UQCRC1, CACNA2D2, MAMLD1, HIPK3, DDX43, DRG1, PDE1C, TUSC3, FAM163A, ELOVL1, TXNDC9, SPX,
PLA2G2D, MAOA, SLC2A8, FIBP, LIPG, ANK1, LDHC, DGKI, MLPH, PMM1, CNTN6, ZBED2, E2F2, TMPRSS5, CDKN2A, RASSF1, FGD6, AKR1C3, DCXR, INPP5D, BLVRA, GALNT14, KCNJ16, TPK1, TLL2,
SPSB3, PPARA, ZNF106, RBMS3, PLA2R1, UTP6, CDC42EP3, MAS1, WDR6, IKBKG, UBASH3A, TUFT1, PRKAR2A, CCN6, UNC5C, FEV, HAND2-AS1, QRICH1, PCDHA2, KDELR3, OR2F1, ZNF410, PLA1A, RAB23, CTNND1,
TGFBR1, ANO10, MZT2A, NPC2, TMEM134, KRT34, COMMD8, MEF2C, TM4SF4, HIGD1A, LMCD1, P2RX7, TENM3, ARPC1A, FAM3C, MS4A6A, IGSF3, ARMCX5, PRKG1, NKX2-1, CAND2, MED6, NDUFV1, GPR22, LMNA,
KCTD14, SRPX, PON3, MTMR14, GGTLC1, NAA10, TIMM22, SCO2, COQ6, HTR3A, CXCL12, GALK2, PDIA5, RAD51B, MAP3K7CL, NLRP1, DEPTOR, ANGPT1, ADAMTS1, KRT84, SYNRG, CD244, CDH18, PHLDA2, DDX50,
PKD2, CAMKMT, CYTH3, MOSPD2, SNAP23, MAPK10, FHL1, OSBPL10, MED8, NNMT, MBIP, ECHDC1, MYOM2, CDKL2, P2RX6, EIF2B3, CTBP2, SUPV3L1, MYO19, CRYAB, MRPL24, ZFYVE26, NKTR, AIPL1, FARP1,
RPS4Y1, TAGLN3, OGDHL, HTR2B, AATF, BMP15, SKP1, NUBP2, SLF2, AXIN1, GRIK3, TRAK1, ARPC3, ENTREP3, APEH, DNM3, SYT2, MPST, IP6K1, ARMCX1, BMP8A, SNX24, RRAS, VAMP4, GBX1,
EVC, TEAD1, SUCLA2, NRTN

Set: nizatidin
